heregulin GSE57547 mcf7:185
Homo sapiens, Enrichr library MCF7 Perturbations from GEO

Study: GSE57547
Set type: genes differentially expressed in MCF7 cells after a perturbation
Resource: http://www.ncbi.nlm.nih.gov/geo/

Up-regulated or higher (446):
ACTG1, ACTN1, ACTN4, ACTR3, ADIPOR1, ADO, ADRM1, AKT1, AMD1, ANXA2, AP3S1, APPBP2, AQP3, ARC, ARCN1, AREG, ARF4, ARF6, ARHGAP12, ARL6IP1, ARPC3, ARPC5L, ATF4, ATP1B1, ATP5MG,
AZIN1, BAG3, BAMBI, BASP1, BAZ1A, BHLHE40, BLOC1S2, BMP7, BUB3, BZW1, C1QBP, C2orf69, CACNG4, CAP1, CAPNS1, CAPZA1, CAPZB, CBX4, CCN2, CCND1, CCNH, CCT2, CCT3, CCT6A, CD164,
CDH1, CDK2AP1, CEBPB, CFL1, CHMP1A, CHSY1, CIB1, CKS2, CLDN4, CLDN7, CMC2, CNBP, CORO1C, CRABP2, CSRP1, CXCR4, CXXC5, CYCS, DBF4, DCPH1, DDX21, DDX5, DEK, DHCR7, DHX15,
DIABLO, DKC1, DKK1, DNAJA1, DNAJB1, DNMBP, DOK7, DPM1, DSCR8, DSP, DUSP4, DUSP5, DYNLL1, DYNLT3, EDN1, EEF1A2, EEIG1, EEIG2, EGR1, EGR2, EGR3, EGR4, EID1, EIF1, EIF2AK1,
EIF3A, EIF3B, EIF4A1, EIF4G2, EIF4H, ENOPH1, EPCAM, EPHA2, EPPK1, ERRFI1, ETF1, EZR, F11R, F2RL1, FAM32A, FAU, FERMT2, FHL2, FLNA, FOS, FOSB, FOSL1, FTH1P5, FYTTD1, FZD6,
G6PD, GADD45A, GAR1, GCH1, GCSHP5, GDF15, GDI1, GEM, GEMIN5, GGCT, GLO1, GNA13, GNB2, GNPNAT1, GOLPH3, GOT2, GPR87, GPRC5A, GTF3C6, GTPBP4, H1-0, H2BC12L, HEBP2, HIF1A, HK1,
HMGB3, HMGCR, HMGN1, HNRNPAB, HNRNPF, HNRNPK, HOMER1, HPCAL1, HSP90AB1, HSPA1A, HSPA5, HSPE1, HSPH1, ID1, IDI1, IER2, IER3, IER5, IER5L, IGF1R, ILF2, INSIG1, IRF2BP2, IRF2BPL, IRX3,
ISG15, ISOC1, ITGAV, ITGB6, JAGN1, JPT1, JUNB, JUND, JUP, KCTD13, KDELR1, KDM6B, KIAA1191, KIF5B, KLF10, KLF4, KLF6, KPNA2, KPNB1, KRT19, KRT80, LASP1, LDHA, LIF, LOC100288985,
LOC100506847, LOC100509764, LOC728825, LONRF2, LPCAT1, LRATD2, LRRC8A, LSR, LURAP1L, LXN, LYPD3, MAFF, MAFK, MAL2, MAML1, MAP1LC3B, MAP3K1, MAPK1IP1L, MAPK6, MAPRE1, MARCKSL1, MAT2A, MCL1, MCM3, METRNL,
MICU2, MIR21, MIR22HG, MIR4435-2HG, MLF2, MORF4L1, MREG, MRFAP1, MRPL3, MRPL49, MSMO1, MT2A, MTHFD2, MTPN, MYADM, MYH9, MYL12A, MYL12B, MYO1B, NAA50, NAB2, NACA4P, NCOA3, NDUFAB1, NHERF1,
NMD3, NME1, NME7, NOL11, NOP58, NPM1, NPTN, NR4A1, NRAS, NUCLEOLIN, NUP35, NXT1, OAZ1, ODC1, P4HB, PABPC4, PALLD, PARD6B, PCBP1, PCNA, PDCD10, PDP1, PEBP1, PEDS1, PFKP,
PHF13, PHLDA1, PHLDA2, PIM3, PITPNB, PKM, PLK2, PLOD3, PMEPA1, POLE3, POM121C, PPA1, PPIF, PPP1CA, PPP1CC, PPP1R15B, PPP4C, PRC1, PRDX1, PRICKLE2, PRKAR1A, PRMT6, PSMA4, PSMB3, PSMD12,
PTBP1, PTGES3, PTMAP5, PTP4A1, PTP4A2, PTRH2, PTTG1IP, R3HDM4, RAB10, RAB6C, RAD23B, RAN, RAP1B, RAP2C, RARS1, RASD1, RBBP7, RBMS1, RCC2, RHOB, RND3, RNF114, RNF139, RNPS1, RPF2,
RPL26, RPL7L1, RPN1, RPS14P3, RPS26, RPS6KB1, RRM2, RRS1, RTN4, RYBP, S100A10, S100A11, S100A16, SCD, SDC4, SDCBP, SEC11A, SEC16A, SEC61B, SELENOW, SEM1, SEMA3C, SEMA4C, SEPHS2, SERINC5,
SERTAD1, SET, SETP4, SF3B4, SF3B6, SFN, SH3BP5, SHISA2, SKA2, SKIC8, SLC10A3, SLC12A2, SLC1A5, SLC25A32, SLC25A39, SLC38A2, SLC39A6, SLC7A5, SMIM14, SMIM15, SMNDC1, SMS, SNHG1, SNRPA1, SNRPB,
SNRPF, SOD1, SOWAHC, SOX9, SPATA2L, SPRED2, SQLE, SRP19, SRP9, SRSF1, SRSF2, SRXN1, SS18L1, STAU1, SUCO, SUMO2, SUMO3, SYNGR2, TAF7, TCERG1, TERF2IP, TFAP2C, TFRC, THBS1, THOC3,
TKT, TLNRD1, TMA7, TNFRSF12A, TNFRSF21, TOB1, TOMM20, TOP1, TRA2B, TRIB1, TRIM28, TRMT112, TSC22D2, TSPAN13, TUBB, TUBB3, TUBB4B, TUBB6, TUFT1, TXNDC5, UBA2, UBE2C, UBE2S, UBL3, UBR7,
UGCG, UGDH, UHRF1, UQCRQ, USP32, VASP, VCL, VMP1, WDR1, WDR82, XPOT, YTHDF1, YTHDF2, YWHAG, YWHAQ, YWHAZ, ZFP36, ZFP36L2, ZSWIM6, ZWINT, ZYX

Down-regulated or lower (154):
RPL11 HSPB1 LGALS3 RPS2 RPS21 RPL30 SCUBE2 CDK5RAP3 RPL31 RPS3 HINT1 VAMP8 PPIA RPL37A RPS23 NME1-NME2 TMSB10 TFF3 LOC100272216 RPS19 LSM3 UFC1 RPLP0P6 NPIPB5 PMS2P9
RPL3 APOD PSMA7 RPS7 WASHC2C RPLP0 NHP2 RPL36A ATP6V0D1 RPS29 GLA SPINT2 RPL21 PRR15L FTX RPL32 RPS12 FTL GNAS RPS20 PILRB RPS17 AGR2 WASH2P MLPH
MT-ND3 RPS5 CUTA BOLA2B RPS15 PSME1 RPS18 RPS3A RPL9 CCNI YPEL3 ZFAS1 SULT1A4 GAPDH CMBL TPT1 ERBB3 RPS13 SERPINA3 TXNIP NACA MT-CO1 H2AC19 TUBA1C RPL23A
GRN RPS4X BCAS2 EOLA2 AP1G2 RPL13AP6 EEF1A1 HILPDA RPL34 RPN2 POLR2J PTPRO ANP32B FAM217B RPL13 ANKRD36B S100P MSMB UQCRH RPL10A PIGP UBB COX7C HSPA8 MT-CO2
TIMP1 RPS24 NDUFB9 KLHDC2 NPIPA1 EIF3L COX6C ERP29 RPL41 TPBG SSR4 CTSA SLC35E2B RPS16 PKD1P1 H2BC8 RPL17 SNHG19 UBA52 TUBA1A MT-ND2 SNHG6 MRPL53 RPL27A EIF3H
GABARAP RPL13A RPL12 NDUFB11 EVL MT-ND4 CD63 PSME2 H2BC5 TOMM7 WASH3P KRT18 H3P6 RPS6 RPL24 RPS27 MT-CO3 IFITM3 BCAS3 GSTM3 RPS11 HACD3 EEF1G DCAF6 FTH1
SNRPD2 RPL35 MT-ATP6 PPDPF
